tinidazole-4370
Homo sapiens, Harmonizome dataset CMAP Signatures of Differentially Expressed Genes for Small Molecules

Set type: small molecule perturbation
Association: gene-small molecule associations by differential expression of gene following small molecule perturbation
Measurement: gene expression by microarray

Increased expression (98):
NUP88, CLEC2D, SLC66A1, STRN3, THSD4, AP1S1, RASIP1, PRKCI, SOX2, SLC11A1, ROR2, ZNF646, VCL, DCAF1, GPR35, ADAM5, ITGA2B, AGT, BIN1, GPM6B, STMN3, NR4A2, C3, NOX3, KMO,
SYT11, PCSK1, CFP, FRMD8, SLC28A1, LILRB3, LAT2, MUC3B, JAM2, MPP1, HAB1, CACNB1, PIP5K1A, SLC2A5, MYL11, CD53, CSPG5, FRMD1, IVL, MAU2, RORA, AJAP1, GRIP2, STAB2, FGF16,
CDC42BPA, NUP188, SPON1, PPP2R1B, CCDC71, MST1, ADGRA2, SLC22A7, PIK3CD, KRT75, MBD2, ACAN, NFATC1, HNRNPD, KRT2, KLK13, BTN3A1, FHL1, CCL21, RAD52, TMEM158, TTN, NHERF2, SULT4A1, NR2F1,
ADAM8, AGBL2, KEL, TRIM29, QTGAL, OGG1, ZFP64, ZNF76, GCNT4, APOC1, STAC, CBLIF, RFX2, ICOS, CDHR2, ANKRD55, FABP7, KCNJ5, ATP2B4, PVT1, TSPAN32, H3C11, IL23A

Decreased expression (99):
- ABL2 (ABL proto-oncogene 2, non-receptor tyrosine kinase)
- ANXA2P3 (annexin A2 pseudogene 3)
- ARHGAP4 (Rho GTPase activating protein 4)
- ARHGEF17 (Rho guanine nucleotide exchange factor 17)
- ATP2A1 (ATPase sarcoplasmic/endoplasmic reticulum Ca2+ transporting 1)
- BCL9 (BCL9 transcription coactivator)
- BIRC7 (baculoviral IAP repeat containing 7)
- BLNK (B cell linker)
- CACNA1H (calcium voltage-gated channel subunit alpha1 H)
- CBX2 (chromobox 2)
- CCDC69 (coiled-coil domain containing 69)
- CCNO (cyclin O)
- CCZ1B (CCZ1B vacuolar protein trafficking and biogenesis associated)
- CHRNB2 (cholinergic receptor nicotinic beta 2 subunit)
- CLCN6 (Cl-/H+ antiporter 6)
- CORO7 (coronin 7)
- CORT (cortistatin)
- CRIP1 (cysteine rich protein 1)
- CUZD1 (CUB and zona pellucida like domains 1)
- DAPP1 (dual adaptor of phosphotyrosine and 3-phosphoinositides 1)
- DEPDC5 (DEP domain containing 5, GATOR1 subcomplex subunit)
- DFFB (DNA fragmentation factor subunit beta)
- DNAJA4 (DnaJ heat shock protein family (Hsp40) member A4)
- DNASE1L2 (deoxyribonuclease 1 like 2)
- ERCC6 (ERCC excision repair 6, chromatin remodeling factor)
- ERMAP (erythroblast membrane associated protein (Scianna blood group))
- ERN2 (endoplasmic reticulum to nucleus signaling 2)
- FAM120C (family with sequence similarity 120 member C)
- FAM169A (family with sequence similarity 169 member A)
- GABRB2 (gamma-aminobutyric acid type A receptor subunit beta2)
- GAS2 (growth arrest specific 2)
- GNAT2 (G protein subunit alpha transducin 2)
- GNG3 (G protein subunit gamma 3)
- GNG4 (G protein subunit gamma 4)
- GNG7 (G protein subunit gamma 7)
- GPR157 (G protein-coupled receptor 157)
- GPRC5D (G protein-coupled receptor class C group 5 member D)
- GSTP1 (glutathione S-transferase pi 1)
- GTPBP6 (GTP binding protein 6)
- H1-4 (H1.4 linker histone, cluster member)
- HAMP (hepcidin antimicrobial peptide)
- HS3ST3A1 (heparan sulfate-glucosamine 3-sulfotransferase 3A1)
- IGSF6 (immunoglobulin superfamily member 6)
- IRF1 (interferon regulatory factor 1)
- ITGA3 (integrin subunit alpha 3)
- ITM2C (integral membrane protein 2C)
- JHY (junctional cadherin complex regulator)
- KCNK5 (potassium two pore domain channel subfamily K member 5)
- KIT (KIT proto-oncogene, receptor tyrosine kinase)
- KLF11 (KLF transcription factor 11)
- KLRG1 (killer cell lectin like receptor G1)
- KREMEN2 (kringle containing transmembrane protein 2)
- LARP6 (La ribonucleoprotein 6, translational regulator)
- LGALS9 (galectin 9)
- LINC00597 (long independently transcribed non-coding RNA 597)
- LOC390998
- LRRTM2 (leucine rich repeat transmembrane neuronal 2)
- MEFV (MEFV innate immunity regulator, pyrin)
- METTL2B (methyltransferase 2B, tRNA N3-cytidine)
- MMP3 (matrix metallopeptidase 3)
- NAA80 (N-alpha-acetyltransferase 80, NatH catalytic subunit)
- NECTIN3 (nectin cell adhesion molecule 3)
- NIPSNAP3B (nipsnap homolog 3B)
- NPFFR1 (neuropeptide FF receptor 1)
- NT5E (5'-nucleotidase ecto)
- NUDT18 (nudix hydrolase 18)
- NXPH4 (neurexophilin 4)
- ODAD2 (outer dynein arm docking complex subunit 2)
- PCDHB3 (protocadherin beta 3)
- PGGHG (protein-glucosylgalactosylhydroxylysine glucosidase)
- PHEX (phosphate regulating endopeptidase X-linked)
- PRKAA2 (protein kinase AMP-activated catalytic subunit alpha 2)
- PROCR (protein C receptor)
- RFNG (RFNG O-fucosylpeptide 3-beta-N-acetylglucosaminyltransferase)
- RGS19 (regulator of G protein signaling 19)
- RNF208 (ring finger protein 208)
- RPAP1 (RNA polymerase II associated protein 1)
- S100A7 (S100 calcium binding protein A7)
- SLC12A8 (solute carrier family 12 member 8)
- SLC25A21 (solute carrier family 25 member 21)
- SLC2A11 (solute carrier family 2 member 11)
- SLC9A1 (solute carrier family 9 member A1)
- SMIM14 (small integral membrane protein 14)
- SOX12 (SRY-box transcription factor 12)
- TEFM (transcription elongation factor, mitochondrial)
- TTF2 (transcription termination factor 2)
- TUBA4B (tubulin alpha 4b)
- USB1 (U6 snRNA biogenesis phosphodiesterase 1)
- VGF (VGF nerve growth factor inducible)
- VIM (vimentin)
- WDR62 (WD repeat domain 62)
- WFDC2 (WAP four-disulfide core domain 2)
- ZDHHC14 (zDHHC palmitoyltransferase 14)
- ZFHX4 (zinc finger homeobox 4)
- ZNF250 (zinc finger protein 250)
- ZNF37BP (zinc finger protein 37B, pseudogene)
- ZNF41 (zinc finger protein 41)
- ZNF573 (zinc finger protein 573)
- ZSWIM1 (zinc finger SWIM-type containing 1)
